# CPD001 MCF7 6H-aminopurine, 6-benzyl-10.0

Organism: Homo sapiens
Source: Enrichr library LINCS L1000 Chem Pert
Set type: genes differentially expressed after treatment with a drug or compound
Resource: https://clue.io/

Up-regulated or higher (25):
BAHD1, TLE1, HNRNPH2, SIKE1, CLEC1B, DNAJC22, FAS, PLSCR2, SLC25A16, CASP10, SPINK2, BLK, PLXNA1, HADHA, SSTR3, GPX3, NALF2, DHRS2, ATXN2L, ANKRA2, NCK2, NTRK2, ALDOA, COPZ2, FPR3

Down-regulated or lower (19):
- KHDRBS3 (KH RNA binding domain containing, signal transduction associated 3)
- PRY (PTPN13 like Y-linked)
- CPOX (coproporphyrinogen oxidase)
- IL16 (interleukin 16)
- AURKA (aurora kinase A)
- ASAH1 (N-acylsphingosine amidohydrolase 1)
- MAU2 (MAU2 sister chromatid cohesion factor)
- LMX1B (LIM homeobox transcription factor 1 beta)
- DLGAP1 (DLG associated protein 1)
- KIAA0485
- ADAM17 (ADAM metallopeptidase domain 17)
- COPS7B (COP9 signalosome subunit 7B)
- LIN7A (lin-7 cell polarity scaffold A)
- PCMT1 (protein-L-isoaspartate (D-aspartate) O-methyltransferase)
- KCNQ2 (potassium voltage-gated channel subfamily Q member 2)
- KAT7 (lysine acetyltransferase 7)
- KRIT1 (KRIT1 ankyrin repeat containing)
- COPZ1 (coat protein complex I subunit zeta 1)
- ZNF821 (zinc finger protein 821)
